Gene list: CPC001 HCC515 24H-aloisine-10.0
Species: Homo sapiens
Database: Enrichr library LINCS L1000 Chem Pert
Set type: genes differentially expressed after treatment with a drug or compound
Resource: https://clue.io/

Up-regulated or higher (47):
REEP4 APMAP COPS7B BLVRB CTNNAL1 IDH3G ATG3 TAPBPL ENPP1 ALG12 AURKA TMEM161A CDH3 CPOX CDC14B SHTN1 ENDOU LOX TBC1D1 HLA-DRA PPP2R5D EI24 NRIP3 NTRK2 GNG5
STK38 TMEM230 HAVCR1 CRTAP AP1S1 CTSE NRXN2 ADAR CAPG ATP2B1 NCK2 CACNB1 ADSL DTNA BMP3 SYNRG NPAT COPS8 PIP4K2A HTT DKK3 PIGF

Down-regulated or lower (60):
- PTK2B (protein tyrosine kinase 2 beta)
- GOLGB1 (golgin B1)
- PPIG (peptidylprolyl isomerase G)
- CMC2 (C-X9-C motif containing 2)
- ALDH3A2 (aldehyde dehydrogenase 3 family member A2)
- BABAM2 (BRISC and BRCA1 A complex member 2)
- APOC4 (apolipoprotein C4)
- GUCY1B1 (guanylate cyclase 1 soluble subunit beta 1)
- CSTF1 (cleavage stimulation factor subunit 1)
- BRD4 (bromodomain containing 4)
- BRCA2 (BRCA2 DNA repair associated)
- NXT1 (nuclear transport factor 2 like export factor 1)
- GTF2E2 (general transcription factor IIE subunit 2)
- SPACA9 (sperm acrosome associated 9)
- PKP3 (plakophilin 3)
- GLRX (glutaredoxin)
- PPIL2 (peptidylprolyl isomerase like 2)
- ASGR2 (asialoglycoprotein receptor 2)
- MYDGF (myeloid derived growth factor)
- CACTIN (cactin, spliceosome C complex subunit)
- CDK10 (cyclin dependent kinase 10)
- CSTF2 (cleavage stimulation factor subunit 2)
- CALM1 (calmodulin 1)
- DNAH3 (dynein axonemal heavy chain 3)
- HMGN2 (high mobility group nucleosomal binding domain 2)
- BTG3 (BTG anti-proliferation factor 3)
- HFE (homeostatic iron regulator)
- ZNF821 (zinc finger protein 821)
- ITGA8 (integrin subunit alpha 8)
- DDX19A (DEAD-box helicase 19A)
- HAX1 (HCLS1 associated protein X-1)
- HUS1 (HUS1 checkpoint clamp component)
- ALMS1 (ALMS1 centrosome and basal body associated protein)
- TSPOAP1 (TSPO associated protein 1)
- ARHGEF6 (Rac/Cdc42 guanine nucleotide exchange factor 6)
- C2orf72 (chromosome 2 open reading frame 72)
- SGF29 (SAGA complex associated factor 29)
- ZNF83 (zinc finger protein 83)
- ADAM28 (ADAM metallopeptidase domain 28)
- CDK13 (cyclin dependent kinase 13)
- FGF18 (fibroblast growth factor 18)
- CALU (calumenin)
- ATXN7L1 (ataxin 7 like 1)
- ATP6V0E1 (ATPase H+ transporting V0 subunit e1)
- ZNF287 (zinc finger protein 287)
- DLEC1 (DLEC1 cilia and flagella associated protein)
- FOXD2 (forkhead box D2)
- PGRMC1 (progesterone receptor membrane component 1)
- ASB8 (ankyrin repeat and SOCS box containing 8)
- CEP72 (centrosomal protein 72)
- ECEL1 (endothelin converting enzyme like 1)
- FZD2 (frizzled class receptor 2)
- ZNF862 (zinc finger protein 862)
- ELK4 (ETS transcription factor ELK4)
- SNX6 (sorting nexin 6)
- ATP6V1F (ATPase H+ transporting V1 subunit F)
- GFPT1 (glutamine--fructose-6-phosphate transaminase 1)
- CIB2 (calcium and integrin binding family member 2)
- ZNF91 (zinc finger protein 91)
- PLCB3 (phospholipase C beta 3)
